LJP005 HS578T 24H-dovitinib-0.37
Homo sapiens, Enrichr library LINCS L1000 Chem Pert

Set type: genes differentially expressed after treatment with a drug or compound
Resource: https://clue.io/

Up-regulated or higher (74):
TPD52L1, TSC22D3, APOE, TMEM45A, NNMT, PID1, BNIP3L, GOLGA8A, PTGDS, CHAC1, CXCL12, NUPR1, SLCO3A1, CD55, NID2, EGR1, TRPS1, CSTA, SLC7A7, LTBP3, ADA, ABLIM1, CEACAM6, MSRB2, S100A9,
RPL31, MT1X, KRT81, SERPINB6, CLU, MMP9, AIF1, RCN1, ALCAM, EIF2S3, PPBP, MFAP5, ASS1, ABHD4, CFD, LCN2, SLPI, GLS, RBKS, STAT1, SCGB2A2, PI3, NQO2, EHD3, CSRP1,
DCN, CREG1, PCK2, RHOQ, BPHL, BIK, DDIT4, XIST, CTSW, P4HTM, SSPN, SYNGR1, HBB, S100A12, PDZK1IP1, RARRES1, PF4, SERPINB9, LTF, DEPTOR, LPIN1, SELENBP1, SLC1A1, TRIM16

Down-regulated or lower (78):
- FOSL1 (FOS like 1, AP-1 transcription factor subunit)
- CCNE2 (cyclin E2)
- RANBP1 (RAN binding protein 1)
- PBX3 (PBX homeobox 3)
- SLC5A3 (solute carrier family 5 member 3)
- RRM2 (ribonucleotide reductase regulatory subunit M2)
- SPATS2L (spermatogenesis associated serine rich 2 like)
- NEMP1 (nuclear envelope integral membrane protein 1)
- CDH1 (cadherin 1)
- HELLS (helicase, lymphoid specific)
- GINS1 (GINS complex subunit 1)
- ORC6 (origin recognition complex subunit 6)
- GTSE1 (G2 and S-phase expressed 1)
- AURKB (aurora kinase B)
- RRM1 (ribonucleotide reductase catalytic subunit M1)
- FANCG (FA complementation group G)
- ASF1B (anti-silencing function 1B histone chaperone)
- EIF1AY (eukaryotic translation initiation factor 1A Y-linked)
- UBE2C (ubiquitin conjugating enzyme E2 C)
- EGFR (epidermal growth factor receptor)
- TUBB4B (tubulin beta 4B class IVb)
- TOP2A (DNA topoisomerase II alpha)
- PNP (purine nucleoside phosphorylase)
- COQ8A (coenzyme Q8A)
- CDCA4 (cell division cycle associated 4)
- MELK (maternal embryonic leucine zipper kinase)
- PCSK1 (proprotein convertase subtilisin/kexin type 1)
- DHRS2 (dehydrogenase/reductase 2)
- PCNA (proliferating cell nuclear antigen)
- LIG1 (DNA ligase 1)
- FEN1 (flap structure-specific endonuclease 1)
- STMN1 (stathmin 1)
- STX1A (syntaxin 1A)
- BRCA1 (BRCA1 DNA repair associated)
- CCNF (cyclin F)
- RAD51AP1 (RAD51 associated protein 1)
- CDC6 (cell division cycle 6)
- SLC20A1 (solute carrier family 20 member 1)
- MCM4 (minichromosome maintenance complex component 4)
- CDKN2C (cyclin dependent kinase inhibitor 2C)
- CDK1 (cyclin dependent kinase 1)
- NDC80 (NDC80 kinetochore complex component)
- MCM3 (minichromosome maintenance complex component 3)
- TACC3 (transforming acidic coiled-coil containing protein 3)
- TRMT5 (tRNA methyltransferase 5)
- MDK (midkine)
- MCM5 (minichromosome maintenance complex component 5)
- NUP62 (nucleoporin 62)
- SOAT1 (sterol O-acyltransferase 1)
- KDM5D (lysine demethylase 5D)
- ATAD2 (ATPase family AAA domain containing 2)
- TYMS (thymidylate synthetase)
- NETO2 (neuropilin and tolloid like 2)
- H2AX (H2A.X variant histone)
- RPS4Y1 (ribosomal protein S4 Y-linked 1)
- DDX3Y (DEAD-box helicase 3 Y-linked)
- HSPA8 (heat shock protein family A (Hsp70) member 8)
- ALDH1A3 (aldehyde dehydrogenase 1 family member A3)
- TIMELESS (timeless circadian regulator)
- VRK1 (VRK serine/threonine kinase 1)
- BARD1 (BRCA1 associated RING domain 1)
- CENPU (centromere protein U)
- CDC45 (cell division cycle 45)
- FOXM1 (forkhead box M1)
- CREB1 (cAMP responsive element binding protein 1)
- EZH2 (enhancer of zeste 2 polycomb repressive complex 2 subunit)
- RFC2 (replication factor C subunit 2)
- CCND1 (cyclin D1)
- MCM2 (minichromosome maintenance complex component 2)
- PKIA (cAMP-dependent protein kinase inhibitor alpha)
- ZWINT (ZW10 interacting kinetochore protein)
- DTL (denticleless E3 ubiquitin protein ligase adapter)
- SLC16A3 (solute carrier family 16 member 3)
- DNAJC9 (DnaJ heat shock protein family (Hsp40) member C9)
- PAICS (phosphoribosylaminoimidazole carboxylase and phosphoribosylaminoimidazolesuccinocarboxamide synthase)
- CDC25A (cell division cycle 25A)
- ERAP2 (endoplasmic reticulum aminopeptidase 2)
- DHFR (dihydrofolate reductase)
